Organism: Homo sapiens
Source: Harmonizome dataset Tahoe Therapeutics Tahoe 100M Perturbation Atlas
Set type: drug perturbation
Association: gene-drug perturbation associations by differential expression of gene following drug perturbation
Measurement: gene expression by RNA-seq

Increased expression (100):
MT2A, FTH1, HSP90B1, B2M, EIF1, TPT1, IGFBP3, RPS3, ANXA2, AKAP12, LAMB3, GAPDH, LAMA4, SPTBN1, LAMC2, RPL37A, HSP90AA1, VEGFA, RPS8, ABL2, ENO1, ATP1B1, GOLGB1, HLA-B, SQSTM1,
LCN2, RPL19, ZSWIM6, RPS6, RPS29, SGMS2, RPL23, HLA-A, SP100, GRB10, RPL11, VIM, RACK1, BLZF1, SRRM2, RPS17, APLP2, CALM1, RAB7A, RPL35A, TXNIP, G0S2, NDRG1, RPS23, RPS12,
RPL31, HNRNPH1, CANX, RPL9, FOS, ANKRD11, ANXA1, RPS19, PABPC1, FAM13A, FAM107B, RPL37, GBE1, ARIH1, PTMA, IFIT3, GFPT1, AKAP9, ADM, DTNA, CSNK1A1, ISG15, P4HB, INTS6, MYH9,
PPP1R15A, BZW1, SRP54, RPS27A, SEC31A, RPL26, YBX1, VDAC1, STC1, HSPA5, NFKBIA, SON, JUN, MT1E, UBC, HUWE1, FTL, SKP1, NPM1, FUS, CALM2, ZMIZ1, S100A10, CSTB, CALU

Decreased expression (100):
ERO1A, SCD, NAMPT, MT1X, CD55, TNFAIP3, CP, EFNA5, PARD3, GPRC5A, MUC4, F3, PATJ, PTPN12, HIF1A, RTN4, OSMR, PGK1, NHS, STRN3, INPP4B, TBL1XR1, TANC2, JUP, STAT3,
EHBP1, DDX60L, ANXA11, MACC1, NCKAP5, TMSB10, FAT1, ITGB1, SEMA3A, BMPR2, TMEM165, SLC5A3, INSIG1, ITGA2, GSK3B, QKI, CD46, TSC22D2, RBPJ, ACSL3, TAPBP, CCNL1, ACTN4, NT5C2, S100A6,
MAML2, MSMO1, KIF13B, PCDH7, HMGCS1, SLC4A4, CDK6, PITPNC1, LMO7, MUC1, PDZD8, AGRN, NUP58, STS, DHX15, ADAM9, ACSL4, CTNND1, CYP51A1, FDPS, MCTP1, MEF2A, ARL5B, FUT8, ALCAM,
GLIS3, FOXO3, FBXL5, IMMP2L, RBM47, ACTR3, TPM1, TMEM123, SESTD1, ETS1, FAM3C, NPC1, DPYD, FAM162A, ACTG1, BICC1, TC2N, PTBP3, RNF24, FRMD5, ADGRF1, DIP2C, LY6E, ITGA1, CDK17

Gene set: TAK-901_CFPAC-1
TAK-901 perturbation in CFPAC-1 cell line (Tahoe Therapeutics)
